Set: valproic acid-6941
Species: Homo sapiens
Database: Harmonizome dataset CMAP Signatures of Differentially Expressed Genes for Small Molecules
Set type: small molecule perturbation
Association: gene-small molecule associations by differential expression of gene following small molecule perturbation
Measurement: gene expression by microarray

Increased expression (100):
IFT122, LCP1, CDC25C, IKBKB, CFLAR, NFE2L3, MEIS1, TDRD1, SBF1, MMRN2, IQSEC1, KERA, IFT38, ARNT, CHAC1, CD151, ING1, AK2, PLPBP, FKBP10, FAM184A, SOAT2, SIM2, RPS3A, ZBTB6,
PLLP, TFG, HLA-J, TAF9B, TUBA3C, ABHD14A, HEG1, UBQLN4, DTX2P1-UPK3BP1-PMS2P11, CCL21, H4C4, NFYA, TRAK1, GRB10, RNF19B, S100A4, AHI1, GAB2, PAX2, CDC14A, ADAM17, DMC1, DHODH, MICAL2, A4GALT,
EXOC7, INHBA, DOK4, GPR137, ZNF141, OAZ3, FCF1, RIGI, PDE4DIP, HOXC10, DLC1, NFX1, EDA, FEZ1, ALDH3B1, VAV2, TLN2, RETREG2, DCAF11, CASZ1, MYO1E, CCN1, NAIP, TMEM62, RPAP1,
RGS10, SMAD3, PRUNE1, UBE2I, MAST2, HPS1, RNF24, MAPK12, NEK9, FGF18, RPLP2, MDM2, MICAL3, TAP2, PDHA1, NCBP3, ZKSCAN5, ASPHD1, B4GALT7, NLK, FBXO9, LIN7A, PTGER3, KATNIP, OPTN

Decreased expression (96):
- ADCY6 (adenylate cyclase 6)
- ANKZF1 (ankyrin repeat and zinc finger peptidyl tRNA hydrolase 1)
- AP3M2 (adaptor related protein complex 3 subunit mu 2)
- ARHGEF16 (Rho guanine nucleotide exchange factor 16)
- ARMC6 (armadillo repeat containing 6)
- ASL (argininosuccinate lyase)
- B4GALNT1 (beta-1,4-N-acetyl-galactosaminyltransferase 1)
- BBOF1 (basal body orientation factor 1)
- BBS10 (Bardet-Biedl syndrome 10)
- CAMKMT (calmodulin-lysine N-methyltransferase)
- CAPN5 (calpain 5)
- CDKN2AIP (CDKN2A interacting protein)
- CEP72 (centrosomal protein 72)
- CNKSR1 (connector enhancer of kinase suppressor of Ras 1)
- CTAGE9 (CTAGE family member 9)
- CUEDC1 (CUE domain containing 1)
- DBR1 (debranching RNA lariats 1)
- EAF2 (ELL associated factor 2)
- EDC4 (enhancer of mRNA decapping 4)
- EFNA1 (ephrin A1)
- ERN2 (endoplasmic reticulum to nucleus signaling 2)
- EYA2 (EYA transcriptional coactivator and phosphatase 2)
- FANCE (FA complementation group E)
- FBRS (fibrosin)
- FZD4 (frizzled class receptor 4)
- GABPB1-IT1 (GABPB1 intronic transcript)
- GNA13 (G protein subunit alpha 13)
- GNL1 (G protein nucleolar 1)
- GPR87 (G protein-coupled receptor 87)
- GPRC5C (G protein-coupled receptor class C group 5 member C)
- GTF3C4 (general transcription factor IIIC subunit 4)
- HOXC13 (homeobox C13)
- IFITM1 (interferon induced transmembrane protein 1)
- IL4R (interleukin 4 receptor)
- IRF2BP1 (interferon regulatory factor 2 binding protein 1)
- KIAA0894
- KIF16B (kinesin family member 16B)
- KMT5A (lysine methyltransferase 5A)
- KRI1 (KRI1 homolog)
- LAMA3 (laminin subunit alpha 3)
- LGALS3BP (galectin 3 binding protein)
- MAFB (MAF bZIP transcription factor B)
- MAP3K6 (mitogen-activated protein kinase kinase kinase 6)
- MNS1 (meiosis specific nuclear structural 1)
- MORC3 (MORC family CW-type zinc finger 3)
- NCAM2 (neural cell adhesion molecule 2)
- NCS1 (neuronal calcium sensor 1)
- NES (nestin)
- NRGN (neurogranin)
- NUBP2 (NUBP iron-sulfur cluster assembly factor 2, cytosolic)
- ODF2 (outer dense fiber of sperm tails 2)
- OTUD3 (OTU deubiquitinase 3)
- P2RY6 (pyrimidinergic receptor P2Y6)
- PACS1 (phosphofurin acidic cluster sorting protein 1)
- PAQR6 (progestin and adipoQ receptor family member 6)
- PC (pyruvate carboxylase)
- PDP1 (pyruvate dehydrogenase phosphatase catalytic subunit 1)
- PIK3R2 (phosphoinositide-3-kinase regulatory subunit 2)
- PIN1 (peptidylprolyl cis/trans isomerase, NIMA-interacting 1)
- PODXL2 (podocalyxin like 2)
- POR (cytochrome p450 oxidoreductase)
- PPIP5K1 (diphosphoinositol pentakisphosphate kinase 1)
- PRSS22 (serine protease 22)
- PTPRG (protein tyrosine phosphatase receptor type G)
- REEP4 (receptor accessory protein 4)
- RNF19A (ring finger protein 19A, RBR E3 ubiquitin protein ligase)
- RPAP2 (RNA polymerase II associated protein 2)
- RPH3AL (rabphilin 3A like (without C2 domains))
- SARS2 (seryl-tRNA synthetase 2, mitochondrial)
- SETD1B (SET domain containing 1B, histone lysine methyltransferase)
- SFXN1 (sideroflexin 1)
- SGTA (small glutamine rich tetratricopeptide repeat co-chaperone alpha)
- SLC67A1 (solute carrier family 67 member 1)
- SMA4
- SND1-IT1 (SND1 intronic transcript 1)
- SPINK4 (serine peptidase inhibitor Kazal type 4)
- STAG3L1 (STAG3 cohesin complex component like 1 (pseudogene))
- SULT2B1 (sulfotransferase family 2B member 1)
- SUPT3H (SPT3 homolog, SAGA and STAGA complex component)
- TCTN2 (tectonic family member 2)
- TMEM183A (transmembrane protein 183A)
- TPRA1 (transmembrane protein adipocyte associated 1)
- TRIM45 (tripartite motif containing 45)
- TRPV1 (transient receptor potential cation channel subfamily V member 1)
- UAP1L1 (UDP-N-acetylglucosamine pyrophosphorylase 1 like 1)
- UBE2L6 (ubiquitin conjugating enzyme E2 L6)
- VPS33A (VPS33A core subunit of CORVET and HOPS complexes)
- WWC2 (WW and C2 domain containing 2)
- XKR8 (XK related 8)
- ZBTB39 (zinc finger and BTB domain containing 39)
- ZFHX3 (zinc finger homeobox 3)
- ZNF219 (zinc finger protein 219)
- ZNF324 (zinc finger protein 324)
- ZNF668 (zinc finger protein 668)
- ZNF767P (zinc finger family member 767, pseudogene)
- ZSCAN9 (zinc finger and SCAN domain containing 9)
